CPC002 VCAP 6H-imodium-10.0
Homo sapiens, Enrichr library LINCS L1000 Chem Pert

Set type: genes differentially expressed after treatment with a drug or compound
Resource: https://clue.io/

Up-regulated or higher (47):
- AP2S1 (adaptor related protein complex 2 subunit sigma 1)
- NRTN (neurturin)
- DNAJC9 (DnaJ heat shock protein family (Hsp40) member C9)
- CA12 (carbonic anhydrase 12)
- CDK2 (cyclin dependent kinase 2)
- HNRNPA3 (heterogeneous nuclear ribonucleoprotein A3)
- TBC1D1 (TBC1 domain family member 1)
- ZSWIM8 (zinc finger SWIM-type containing 8)
- IL6ST (interleukin 6 cytokine family signal transducer)
- INF2 (inverted formin 2)
- ATP2B1 (ATPase plasma membrane Ca2+ transporting 1)
- NOTCH1 (notch receptor 1)
- JUN (Jun proto-oncogene, AP-1 transcription factor subunit)
- CLN8 (CLN8 transmembrane ER and ERGIC protein)
- COPZ1 (coat protein complex I subunit zeta 1)
- DNAJB4 (DnaJ heat shock protein family (Hsp40) member B4)
- ETF1 (eukaryotic translation termination factor 1)
- CACYBP (calcyclin binding protein)
- ZNF329 (zinc finger protein 329)
- ARID4B (AT-rich interaction domain 4B)
- DSG2 (desmoglein 2)
- APMAP (adipocyte plasma membrane associated protein)
- KNG1 (kininogen 1)
- MTCL1 (microtubule crosslinking factor 1)
- CBLL1 (Cbl proto-oncogene like 1)
- BCL6 (BCL6 transcription repressor)
- KCNMA1 (potassium calcium-activated channel subfamily M alpha 1)
- ENPP1 (ectonucleotide pyrophosphatase/phosphodiesterase 1)
- ANK2 (ankyrin 2)
- PREPL (prolyl endopeptidase like)
- ALDH7A1 (aldehyde dehydrogenase 7 family member A1)
- IGF1R (insulin like growth factor 1 receptor)
- BEX4 (brain expressed X-linked 4)
- HYAL4 (hyaluronidase 4)
- HDGFL3 (HDGF like 3)
- CCDC15 (coiled-coil domain containing 15)
- TICAM1 (TIR domain containing adaptor molecule 1)
- ERG28 (ergosterol biosynthesis 28 homolog)
- ALG12 (ALG12 alpha-1,6-mannosyltransferase)
- MSH6 (mutS homolog 6)
- ARHGAP28 (Rho GTPase activating protein 28)
- CHRDL1 (chordin like 1)
- ING1 (inhibitor of growth family member 1)
- NAXD (NAD(P)HX dehydratase)
- TFDP2 (transcription factor Dp-2)
- GNB5 (G protein subunit beta 5)
- TMEM230 (transmembrane protein 230)

Down-regulated or lower (20):
ATG4A DNAJC9 CALU NOP14-AS1 ARPP19 HES1 CHD7 AP3S2 FGA DKC1 TARBP1 GM2A EHBP1 ABHD5 FEZ2 NOX4 DNAL4 KIF18B DTX2 CDH17
